Organism: Homo sapiens
Source: Enrichr library LINCS L1000 Chem Pert
Set type: genes differentially expressed after treatment with a drug or compound
Resource: https://clue.io/

Up-regulated or higher (27):
- ADCY2 (adenylate cyclase 2)
- ALDH3A2 (aldehyde dehydrogenase 3 family member A2)
- ALDOB (aldolase, fructose-bisphosphate B)
- AMT (aminomethyltransferase)
- AMZ2 (archaelysin family metallopeptidase 2)
- ANKRD12 (ankyrin repeat domain 12)
- C6orf62 (chromosome 6 open reading frame 62)
- CACNA1I (calcium voltage-gated channel subunit alpha1 I)
- CASKIN2 (CASK interacting protein 2)
- CD4 (CD4 molecule)
- CD81 (CD81 molecule)
- CEP97 (centrosomal protein 97)
- CLN3 (CLN3 lysosomal/endosomal transmembrane protein, battenin)
- DICER1 (dicer 1, ribonuclease III)
- DTNA (dystrobrevin alpha)
- EDA (ectodysplasin A)
- EP300 (EP300 lysine acetyltransferase)
- FAM120A (family with sequence similarity 120 member A)
- FN1 (fibronectin 1)
- HAVCR1 (hepatitis A virus cellular receptor 1)
- HSP90B1 (heat shock protein 90 beta family member 1)
- HSPH1 (heat shock protein family H (Hsp110) member 1)
- IGHM (immunoglobulin heavy constant mu)
- PTK2B (protein tyrosine kinase 2 beta)
- SYNE2 (spectrin repeat containing nuclear envelope protein 2)
- SYNGR3 (synaptogyrin 3)
- ZNF586 (zinc finger protein 586)

Down-regulated or lower (18):
- APOC4 (apolipoprotein C4)
- ZYX (zyxin)
- COPS7B (COP9 signalosome subunit 7B)
- CALU (calumenin)
- NOX4 (NADPH oxidase 4)
- FAM53B (family with sequence similarity 53 member B)
- L1CAM (L1 cell adhesion molecule)
- ZSCAN12 (zinc finger and SCAN domain containing 12)
- ICAM1 (intercellular adhesion molecule 1)
- ZNF783 (zinc finger protein 783)
- ASGR2 (asialoglycoprotein receptor 2)
- ATP2B3 (ATPase plasma membrane Ca2+ transporting 3)
- CD163 (CD163 molecule)
- ZNHIT2 (zinc finger HIT-type containing 2)
- NOX1 (NADPH oxidase 1)
- ZNHIT6 (zinc finger HIT-type containing 6)
- APOD (apolipoprotein D)
- NTRK2 (neurotrophic receptor tyrosine kinase 2)

Gene list: CPC009 VCAP 6H-BRD-K42489623-10.0
